Rna-Seq Regenerating Drg Neurons GSE59547 1
Mus musculus, Enrichr library RNAseq Automatic GEO Signatures Mouse

Study: GSE59547
Set type: genes differentially expressed between conditions of a GEO RNA-seq study

Up-regulated or higher (250):
Abca1, Acvr1, Acvr1c, Adam8, Adcyap1, Adgrd1, Adgre1, AIM1, Ang, Ankrd1, Ankrd13a, Ano7, Anxa1, Anxa10, Arhgap30, Atf3, Bach1, C1qa, C1qb, C1qc, C3ar1, Ca1, Ca3, Cacna2d1, Casp3,
Cckbr, Ccl9, Ccr5, Cd300ld4, Cd53, Cd68, Cdcp1, Cdhr1, Cdkn1a, Chl1, Chrna5, Chst2, Cited2, Clcf1, Clec4a1, Clec4a3, Col5a3, Colec10, Crh, Csf1, Csf1r, Ctsh, Ctss, Cx3cr1, Cyp1b1,
Cyp24a1, Cyp26a1, Cyp4b1, Cyth4, D430019H16Rik, Ddr2, Cr2, Doc2b, Draxin, Ecel1, Egfr, Epb41l4a, Eps8, Epsti1, Fads3, Fam111a, Fcer1g, Fcgr1, Fcgr2b, Fcgr3, Fcrl2, Fgf3, Flnc, Flrt3, Fscn1,
Fst, Fyb1, Gadd45a, Gal, Gap43, Gfra1, Gfra3, Glis3, Gm10220, Gm11424, Gm15454, Gm17019, Gm21149, Gm34583, Gm7361, Gm7972, Gphb5, Gpr119, Gpr151, Gpr153, Grb10, H3c14, Hao1, Hcls1, Hr,
Hsd17b3, Hsd17b7, Igf2bp2, Igfbp3, Igfn1, Il13ra1, Il17ra, Il1r1, Ildr2, Inpp5d, Insyn2a, Itga7, Itpr1, Jun, Kcnh4, Kcnk16, Kctd11, Krt19, Ktn1, Lama5, Lamb3, Laptm5, Lbh, Lelp1, Liph,
Lipn, Lmo7, Loxl2, Lrtm2, Ltbp1, Ly6g, Lyz2, Man1a, Mmp16, Mpeg1, Mrc1, Ms4a6c, Ms4a7, Mtus2, Mug5, Myadm, Myo1f, Nckap1l, Neto1, Nfkbiz, Npy, Nts, Or51e2, Otol1, Pde1a,
Pde1c, Phlda1, Pik3cg, Pkd2l1, Pkhd1, Plcd1, Pld4, Plekho2, Plin2, Ccn3, Plxna4, Pmaip1, Podxl, Ppef1, Ppp4r1, Prag1, Prc1, Prh1, Prokr2, Prp2, Prss12, Ptpn1, Ptpn5, Ptpro, Pxdc1,
Rab31, Raet1e, Rasgrf2, Reg1, Reg3b, Rhoq, Rin1, Rnase4, Rnd1, Rnf122, Rnf152, RP24-152F23.1, Rras2, S100a11, Satb2, Sbno2, Scpep1, Sdc1, Sdk1, Sectm1b, Selplg, Sema4f, Sema6a, Sertm1, Sez6l,
Sh2d1b2, Sidt2, Slc15a3, Slc1a4, Slc1a7, Slc6a19, Slc6a4, Slco2b1, Slfn10, Smad1, Smim3, Xdh, Sox11, Speer1c, Spi1, Sprr1a, Sprr2j-ps, Srxn1, Stab1, Star, Stat5a, Steap4, Stmn4, Svopl, Taf7l,
Tes, Tgif1, Themis2, Tifa, Tlr2, Tmc5, Tmem119, Tmem278, Tmem43, Tmprss11f, Tmt1a3, Tmtc4, Tnfrsf1b, Tnfrsf8, Tnik, Tpm4, Trp53i11, Tuba1c, Tubb6, Tyrobp, Vash2, Vav1, Vmn2r78, Vsir, Wnt4

Down-regulated or lower (250):
Tpbgl, Bnip3, Slc22a7, Adra1d, Evpl, Colq, Cygb, Rell2, Pmfbp1, Ankrd29, Ldhb, Kcna2, Jmjd7, Hhatl, Amph, Depp1, Fgf1, Entpd3, P2rx6, Pnma8b, Ntsr2, Mettl27, Myadml2, Ccdc74a, Galnt14,
Ccdc126, Aard, Lingo3, Mafa, Osbpl10, Tmprss7, Abhd12, Ntng1, Aifm3, Fbxo40, Ntng2, 2810459M11Rik, BC049352, Cabp7, Oxtr, Dusp5, Amigo3, Hapln1, Kcng4, Chchd10, Lgi3, Rassf5, Gm3141, Myo5b, Pigz,
Kcns3, Syt3, Bola3, Aldoc, Rem2, Bckdhb, Adgrb2, Necab3, Scrt1, Prrt3, Galm, Wdr72, Adra2c, Tmem35a, Rcsd1, Hoxd1, Iqsec1, Sdhaf3, Pou4f3, Prkar2b, Ttc39d, Gas6, Fndc10, Armcx6, Lurap1l,
Chst8, Ncald, Chga, Ache, Dync1i1, Nefh, Atpaf1, Abcc8, Lmo3, Slc9a5, Pctp, Grin1, Pygb, Tceal1, 1700066M21Rik, Ssc4d, Camk1g, Plekhd1, Sack1d, Kcnj11, Arhgap27, Kcnip3, Inpp5j, Smim10l2a, Gpx2,
Pvalb, Smim17, Vstm2b, Olfm2, Oscp1, Slc35d3, Gprc5b, Patj, Ckmt1, Nrn1, Baiap2l1, Cux2, C1ql4, Kcnc3, Calb2, Atp6ap1l, Sema7a, Ntm, Samsn1, Sema3f, Tpcn1, Rec8, Tent5b, Trpc6, Rgs6,
Nxph2, Ogfrl1, Ablim2, Glb1l2, Syt2, Arhgef4, Myo15a, Impa2, Pnkd, Kcnh2, Exoc1l, Aco2, Lrrc49, Lcp1, Chgb, Zfp750, Grik1, Serpina3g, Vamp1, Wee1, Panx2, Pcp4, Lrrn2, Clec2l, Hcn2,
Gm8104, Septin4, Omg, 1110032F04Rik, Bend6, Nefm, Tuba8, Calr3, Hs3st4, Pla2g7, Ndrg3, Scn8a, Gm10684, Kcns1, Cplx2, Apol8, Rimkla, Kcnip1, Lzts1, Tmem132e, Lpcat4, Ciart, Prmt8, Sord, Ttc7b,
Faim2, Gm8094, Oprl1, Foxj1, Epn3, Frmpd1, Ramac, Agap2, Osbpl1a, Wipf3, Nefl, P2rx5, Fn3k, Rhbdl3, Tlcd3b, Whrn, Tnfrsf23, Ltbp3, Lrmda, B3gat1, Cables2, Relt, Pcp4l1, Chst9, Gjd2,
6430571L13Rik, Hoxb8, Nectin4, Crybb1, Gm7233, Gprc5c, Camk2b, Kcnq4, Ak5, Nptx1, Pygo1, Nkiras1, Ntf3, Gls2, Kcnk1, Cacng2, Sh3bgr, Igsf21, Spns2, Hs3st2, Rph3a, Stxbp6, Ccdc159, Hpse, Tceal6,
Acan, Kank4, Htr7, Cnnm1, Ppt1, Unc5a, Tmem59l, Asic1, Sptssb, Nacc2, Hapln4, Rpa1, Thrsp, Zfp385a, Fbxo31, Fgf9, Ublcp1, Susd4, Gyg1, Nat8l, Lhfpl4, Tesc, Lgi2, Plcd4, Nap1l5
